Mll4 Prepares Foxp3 Looping GSE69162 1
Mus musculus, Enrichr library RNAseq Automatic GEO Signatures Mouse

Study: GSE69162
Set type: genes differentially expressed between conditions of a GEO RNA-seq study

Up-regulated or higher (250):
Gprasp2 Cd200 Otog Arhgap21 Klra13-ps Sord Zdhhc2 Trpv6 Ckap4 Slc22a21 H3c4 Smtn C1ql3 Tlr7 Smo Actg2 Rbpj-ps3 Farp1 Arhgap20 Tubb2b Cdkn2c Extl2 Ncs1 Gjd3 Dppa2
Tspoap1 Vwa5a Lrrn4 Zfp612 Lgalsl Pdlim4 Gm5421 Cdc42bpb Peak1 Gm12751 Atrnl1 Lrfn4 Kcnq5 Gnaq F13a1 Myo6 Nsg1 Bbc3 Amd-ps3 Epn2 Palld Slfn3 Pcsk1 C1qtnf4 Ptgr1
Bbs7 Rapgef5 Itgae Prlr Ms4a4c Prdm5 Atp7b Ifitm3 Plscr1 Ctdspl Gm3468 Eea1 Il1r2 Cttn Gm12411 Lhfpl3 Gm2223 Chaf1b Sprn Ap2m1-ps Pros1 Pard3b Ighg2b Phlda3 Marcks
Zfp521 Hmgn3 Ikzf2 Tmt1a Syngr1 Gsto1 Tigit Plac8 Ryk Fam20a Bend7 Ccdc112 Dipk1b Akap1 Ephb6 Ifi44 Wipi1 Lrrn3 Nlgn2 Gm20784 Ar Dnaja4 Gm4956 Rnase4 H2-Ab1
H2bc4 Dapk1 Ccr6 Nrn1 Abca1 H2-DMb1 Gimap7 Basp1 Zfp608 Tead3 Dennd5a Gm33707 Apbb1 Rragd Gm21378 Sack1g Zfp365 Ank Oasl1 Adgrd1 Dntt Atp9a Clec2i Rpl19-ps11 GM20503
Tnfsf4 Rab33a Sall1 Ntn1 Il17rb Gpr15 Arhgap11a Fggy Kif7 Hs3st3a1 Nxpe1-ps Kcnk5 Slc25a4 Mpzl1 Wnt3 Iigp1 Lag3 Cdkn1a Plcg2 Chrm4 Maf Wnt10a Eomes Arhgef17 Ctnnbip1
Map2 Ltk Afdn Gabarapl1 Oas1a Etfbkmt Dclk2 Arnt2 Hdac11 Psrc1 Slc7a10 P2ry14 Acvr1 Kctd17 Lamc1 Pdzrn3 H2bc8 Ighg1 Gpr45 Zfp704 Amigo1 Agpat4 Dusp6 Gm3005 Gm6741
Lix1l Ccr5 Ttc39c Mctp1 Rorc Fah Pfn2 Nedd4 GM42742 F930015N05Rik Chst2 Mdfic Arxes2 Klra9 Aqp3 Fam241b Amigo2 Scamp1 Cpq Penk Acvr1c Dleu7 Il4ra Trps1 Slc29a4
Klra3 H2bc21 Wdsub1 Klrg1 Gzmk Stau2 Spock2 Mmp14 Gzmb Slc39a6 Pter Cygb Sox12 Scart2 Smim24 Akr1c18 Ajuba Vill Zbtb16 Gm3629 Ighg2c H2-Aa Smyd2 Nebl Lrrc3b
Efna4 Nrep Maged1 Clip3 Ccr2 Il9r Serpina3g Slc22a17 Fat4 Mgmt St6gal1 Ptk2 Ahcyl Naa10 Gm9892 Iigp1c Rnf43 Ybx3 Itgb1 H2-Eb1 Gm15280 Ifi204 Tspan31 Ctsf Vdr

Down-regulated or lower (250):
4930486L24Rik, AB124611, Abcb9, Abhd15, Abtb3, Acoxl, Acp5, Acsbg1, Actn1, Actn2, Adcy7, Adgre5, Adgrg3, Adora2a, Alad, Ampd1, Amz1, Apobr, App, Appl2, Arhgap31, Art4, Atp1a3, Atp8b4, Axin2,
Baiap2, Bcl9l, Ca11, Camk2a, Capn3, Ccdc102a, Ccdc162, Ccdc69, Cd177, Cd72, Cd9, Cdc42ep3, Cdh1, Cerk, Chst15, Ckb, Cln3, Cnga1, Cnr2, Col23a1, Cpm, Cpt1a, Creb3l1, Crtam, Ctsw,
Cxcr1, Cyp2s1, Cyp4f16, Cyth3, Cyth4, Dapl1, Dennd2c, Dhrs11, Dlg4, Dmbt1, Ecm1, Lbp, Emc9, Epas1, Epb41l1, Espn, Eya2, F2rl1, Fam222a, Fam234a, Fasl, Fbxo17, Fbxo27, Fcgr3, Fcgrt,
Fhl3, Fosl2, Fuca2, Fut2b, G430095P16Rik, Gabrr2, Galnt9, Ggta1, Glipr2, Gm10392, Gm12918, Gm15470, Gm17455, Gm20537, Gm44790, Gm5616, Golm1, Gpr34, Gpr68, Grm6, Gsn, Gstt2, Hid1, Hopx, Hpcal1,
Icosl, Ifit1bl1, Ifitm10, Ifngr1, Ift81, Igflr1, Igsf23, Il10ra, Il10rb, Il18r1, Iqsec1, Irag1, Irak2, Irf6, Irgc, Isyna1, Itga4, Itga6, Itga7, Itgam, Izumo1r, Jup, Kcnip2, Kdm6b, Lair1,
Lats2, Ldlrap1, Lgals1, Lmna, Lrrc23, Ly6a, Ly6c1, Lypd6b, Lysmd2, Mcoln3, Mpp2, Msh5, Muc3a, Myo10, Myo18a, Nacc2, Nbeal2, Ncf1, Ncf4, Ndrg3, Neurl3, Nfam1, Nme4, Nmnat2, Arc,
Nrarp, Ntn5, Id3, Orai2, Osgin1, Padi2, Padi3, Pam16l, Pde2a, Pde3b, Pde8a, Pear1, Ggt1, Pglyrp1, Phf21b, Phlda1, Phldb1, Phldb3, Piezo1, Pim1, Plaur, Plxnd1, Ppic, Ppm1j, Prmt2ip,
Prr13, Prrt1, Prss12, Prss41, Psen2, Qrfp, Rab11fip1, Rab19, Rab37, Ramp1, Rarg, Rflnb, Rfx1, Rfx2, Rgcc, Rgs10, Ripor3, Rln3, Rnf144a, Rnf32, Rpl17-ps10, Rpl30-ps10, Rrad, Runx3, Scn11a,
Sema4a, Sh3bp5, Sh3pxd2a, She, Sipa1l2, Sla2, Slamf6, Slc17a9, Slc26a10, Slc39a4, Slc41a3, Smpd5, Snai3, Snx9, Sorcs2, Sp6, Srms, Ssbp3, St3gal5, Sting1, Susd3, Syde1, Syt11, Sytl1, Tafa3,
Tagln2, Tbc1d16, Tbx6, Tbxa2r, Tdrp, Tent5c, Tesc, Tex2, Tex26, Thy1, Tm6sf1, Tmem141, Tnf, Tnfrsf18, Traf1, Tuba3a, Tubb3, Ubash3b, Usp28, Vps37b, Wscd2, Xkrx, Zfp683, Znrf3, Zscan10
